Gene set: Goserelin (acetate)_MIA PaCa-2
Species: Homo sapiens
Database: Harmonizome dataset Tahoe Therapeutics Tahoe 100M Perturbation Atlas
Description: Goserelin (acetate) perturbation in MIA PaCa-2 cell line (Tahoe Therapeutics)
Set type: drug perturbation
Association: gene-drug perturbation associations by differential expression of gene following drug perturbation
Measurement: gene expression by RNA-seq

Increased expression (100):
- MT2A (metallothionein 2A)
- DST (dystonin)
- CAPRIN2 (caprin family member 2)
- ERRFI1 (ERBB receptor feedback inhibitor 1)
- WWTR1 (WW domain containing transcription regulator 1)
- PSD3 (pleckstrin and Sec7 domain containing 3)
- BCAR3 (BCAR3 adaptor protein, NSP family member)
- FMNL2 (formin like 2)
- RPS3 (ribosomal protein S3)
- RPS12 (ribosomal protein S12)
- EZR (ezrin)
- RPS6 (ribosomal protein S6)
- BNIP3L (BCL2 interacting protein 3 like)
- KTN1 (kinectin 1)
- AREG (amphiregulin)
- TM4SF1 (transmembrane 4 L six family member 1)
- HLA-B (major histocompatibility complex, class I, B)
- ZFP36L1 (ZFP36 like 1 zinc finger CCCH-type)
- MT1X (metallothionein 1X)
- TTC3 (tetratricopeptide repeat domain 3)
- RPL26 (ribosomal protein L26)
- RPL36 (ribosomal protein L36)
- KMT2E (lysine methyltransferase 2E (inactive))
- VMP1 (vacuole membrane protein 1)
- RUNX1 (RUNX family transcription factor 1)
- SQSTM1 (sequestosome 1)
- MACF1 (microtubule actin crosslinking factor 1)
- MT1E (metallothionein 1E)
- BIRC3 (baculoviral IAP repeat containing 3)
- SLC20A1 (solute carrier family 20 member 1)
- ANGPTL4 (angiopoietin like 4)
- ARHGAP5 (Rho GTPase activating protein 5)
- B2M (beta-2-microglobulin)
- HIVEP2 (HIVEP zinc finger 2)
- IFI6 (interferon alpha inducible protein 6)
- PLEKHA4 (pleckstrin homology domain containing A4)
- APLP2 (amyloid beta precursor like protein 2)
- PRELID2 (PRELI domain containing 2)
- GOLGB1 (golgin B1)
- TXNIP (thioredoxin interacting protein)
- HSPA8 (heat shock protein family A (Hsp70) member 8)
- SLC4A7 (solute carrier family 4 member 7)
- AKAP9 (A-kinase anchoring protein 9)
- JUN (Jun proto-oncogene, AP-1 transcription factor subunit)
- KLF6 (KLF transcription factor 6)
- JMJD1C (jumonji domain containing 1C)
- HOMER1 (homer scaffold protein 1)
- TMF1 (TATA element modulatory factor 1)
- PDE10A (phosphodiesterase 10A)
- CAMTA1 (calmodulin binding transcription activator 1)
- EIF4A2 (eukaryotic translation initiation factor 4A2)
- BIRC2 (baculoviral IAP repeat containing 2)
- CXCL8 (C-X-C motif chemokine ligand 8)
- PLK2 (polo like kinase 2)
- ADARB1 (adenosine deaminase RNA specific B1)
- CEP290 (centrosomal protein 290)
- AKAP12 (A-kinase anchoring protein 12)
- PMEPA1 (prostate transmembrane protein, androgen induced 1)
- RPL12 (ribosomal protein L12)
- EIF4G1 (eukaryotic translation initiation factor 4 gamma 1)
- FNIP1 (folliculin interacting protein 1)
- RPL37A (ribosomal protein L37a)
- RPS8 (ribosomal protein S8)
- ZBTB38 (zinc finger and BTB domain containing 38)
- EEF1G (eukaryotic translation elongation factor 1 gamma)
- HLA-A (major histocompatibility complex, class I, A)
- ERC1 (ELKS/RAB6-interacting/CAST family member 1)
- NAP1L1 (nucleosome assembly protein 1 like 1)
- EXOC6B (exocyst complex component 6B)
- RPS19 (ribosomal protein S19)
- RPS17 (ribosomal protein S17)
- TPT1 (tumor protein, translationally-controlled 1)
- SPTAN1 (spectrin alpha, non-erythrocytic 1)
- PDE4D (phosphodiesterase 4D)
- ANKRD36 (ankyrin repeat domain 36)
- LOC102724023 (glutamine amidotransferase class 1 domain containing 3B)
- RPLP2 (ribosomal protein lateral stalk subunit P2)
- SOX9 (SRY-box transcription factor 9)
- PTPN12 (protein tyrosine phosphatase non-receptor type 12)
- RPS27 (ribosomal protein S27)
- NT5E (5'-nucleotidase ecto)
- EREG (epiregulin)
- ASAP2 (ArfGAP with SH3 domain, ankyrin repeat and PH domain 2)
- RPL37 (ribosomal protein L37)
- PPP1R15A (protein phosphatase 1 regulatory subunit 15A)
- HERC4 (HECT and RLD domain containing E3 ubiquitin protein ligase 4)
- LPIN1 (lipin 1)
- PTP4A2 (protein tyrosine phosphatase 4A2)
- ZNF638 (zinc finger protein 638)
- ARL4C (ARF like GTPase 4C)
- RCOR1 (REST corepressor 1)
- RAB7A (RAB7A, member RAS oncogene family)
- ASPH (aspartate beta-hydroxylase)
- SLK (STE20 like kinase)
- SGMS2 (sphingomyelin synthase 2)
- FN1 (fibronectin 1)
- TAPBP (TAP binding protein)
- GYS1 (glycogen synthase 1)
- RPL27 (ribosomal protein L27)
- AMPD3 (adenosine monophosphate deaminase 3)

Decreased expression (100):
VIM, DLG1, HSPA5, HSP90B1, GAPDH, SRGAP1, IL1RAPL1, PABPC1, CADM2, EEF2, EHBP1, SEMA3C, SEMA3A, IMMP2L, APP, CFAP299, WARS1, TMEM123, TNS3, TP63, ERO1A, RAI1, CENPF, ZMYND8, ADGRG6,
ACTG1, SBF2, HMGA1, SLC25A36, ZNF292, GCNT2, EFNA5, TANC2, DDX60L, PTK2, LMAN1, LOC112694756, DOCK11, GNB1, HSPG2, PKM, SMCHD1, PHLDA1, USP34, OLA1, VDAC1, PRKDC, ACACA, LRPPRC, FTH1,
PODXL, ZNF207, ANKRD17, POTEF, PNPT1, EPHA4, WSB1, CSMD3, SMC4, PDIA3, NF1, PIK3C2A, TSC22D1, EXOC4, TTC28, CD44, MYO10, IGF2BP3, MBNL2, ZNF217, ANKRD28, LPP, ITGB4, KPNB1, TMSB10,
FLNB, PGAP1, GARS1, PTPRF, ANLN, NUP58, DENND5B, ANXA1, ANKRD11, CFDP1, RAP2B, PRG2, BRWD1, PDPK1, MIS18BP1, LDHA, BSG, MAP1LC3B, OSBPL3, FOXK1, PAN3, WDR45B, RNF213, ZC3HAV1, ACTR2
